Organism: Homo sapiens
Source: Harmonizome dataset Tahoe Therapeutics Tahoe 100M Perturbation Atlas
Set type: drug perturbation
Association: gene-drug perturbation associations by differential expression of gene following drug perturbation
Measurement: gene expression by RNA-seq

Increased expression (100):
- AKAP12 (A-kinase anchoring protein 12)
- PABPC1 (poly(A) binding protein cytoplasmic 1)
- HSPA5 (heat shock protein family A (Hsp70) member 5)
- AHNAK (AHNAK nucleoprotein)
- EEF2 (eukaryotic translation elongation factor 2)
- HSP90B1 (heat shock protein 90 beta family member 1)
- POLR2A (RNA polymerase II subunit A)
- TPM3 (tropomyosin 3)
- HSP90AB1 (heat shock protein 90 alpha family class B member 1)
- TXNRD1 (thioredoxin reductase 1)
- COPA (coat protein complex I subunit alpha)
- ADAR (adenosine deaminase RNA specific)
- UBAP2L (ubiquitin associated protein 2 like)
- ERRFI1 (ERBB receptor feedback inhibitor 1)
- GFPT1 (glutamine--fructose-6-phosphate transaminase 1)
- HNRNPA2B1 (heterogeneous nuclear ribonucleoprotein A2/B1)
- ATP11A (ATPase phospholipid transporting 11A)
- TLN1 (talin 1)
- RAB1A (RAB1A, member RAS oncogene family)
- IGF1R (insulin like growth factor 1 receptor)
- RPS8 (ribosomal protein S8)
- OGA (O-GlcNAcase)
- EIF4G2 (eukaryotic translation initiation factor 4 gamma 2)
- SLC2A3 (solute carrier family 2 member 3)
- KDM3A (lysine demethylase 3A)
- MARCHF4 (membrane associated ring-CH-type finger 4)
- GNAI3 (G protein subunit alpha i3)
- CANX (calnexin)
- TRIO (trio Rho guanine nucleotide exchange factor)
- ZCCHC7 (zinc finger CCHC-type containing 7)
- H1-0 (H1.0 linker histone)
- SRP72 (signal recognition particle 72)
- KDM2A (lysine demethylase 2A)
- NAP1L1 (nucleosome assembly protein 1 like 1)
- CAVIN1 (caveolae associated protein 1)
- NABP1 (nucleic acid binding protein 1)
- SPAG9 (sperm associated antigen 9)
- LMAN1 (lectin, mannose binding 1)
- EEF1A1 (eukaryotic translation elongation factor 1 alpha 1)
- PDIA4 (protein disulfide isomerase family A member 4)
- PTPRF (protein tyrosine phosphatase receptor type F)
- HSPA8 (heat shock protein family A (Hsp70) member 8)
- SEC31A (SEC31 homolog A, COPII component)
- PREPL (prolyl endopeptidase like)
- STC1 (stanniocalcin 1)
- P4HA1 (prolyl 4-hydroxylase subunit alpha 1)
- ARHGEF11 (Rho guanine nucleotide exchange factor 11)
- CAMKMT (calmodulin-lysine N-methyltransferase)
- PPP6R3 (protein phosphatase 6 regulatory subunit 3)
- SF3B1 (splicing factor 3b subunit 1)
- ZFR (zinc finger RNA binding protein)
- ENO1 (enolase 1)
- NUFIP2 (nuclear FMR1 interacting protein 2)
- NR4A3 (nuclear receptor subfamily 4 group A member 3)
- PTPRN2 (protein tyrosine phosphatase receptor type N2)
- FBXO11 (F-box protein 11)
- ATF6 (activating transcription factor 6)
- NFAT5 (nuclear factor of activated T cells 5)
- HLA-C (major histocompatibility complex, class I, C)
- FTH1 (ferritin heavy chain 1)
- KLF6 (KLF transcription factor 6)
- KIF1A (kinesin family member 1A)
- ERC1 (ELKS/RAB6-interacting/CAST family member 1)
- NAMPT (nicotinamide phosphoribosyltransferase)
- ELL2 (elongation factor for RNA polymerase II 2)
- OGT (O-linked N-acetylglucosamine (GlcNAc) transferase)
- VMP1 (vacuole membrane protein 1)
- HERC4 (HECT and RLD domain containing E3 ubiquitin protein ligase 4)
- AKAP9 (A-kinase anchoring protein 9)
- EPN2 (epsin 2)
- CALU (calumenin)
- PFKFB3 (6-phosphofructo-2-kinase/fructose-2,6-biphosphatase 3)
- SIPA1L1 (signal induced proliferation associated 1 like 1)
- FOS (Fos proto-oncogene, AP-1 transcription factor subunit)
- RSL1D1 (ribosomal L1 domain containing 1)
- PHF21A (PHD finger protein 21A)
- GPHN (gephyrin)
- PTPN11 (protein tyrosine phosphatase non-receptor type 11)
- CSNK1A1 (casein kinase 1 alpha 1)
- FMNL2 (formin like 2)
- PRKCE (protein kinase C epsilon)
- BRWD3 (bromodomain and WD repeat domain containing 3)
- STAU1 (staufen double-stranded RNA binding protein 1)
- LOXL2 (lysyl oxidase like 2)
- TJP1 (tight junction protein 1)
- RPN1 (ribophorin I)
- DYNC1H1 (dynein cytoplasmic 1 heavy chain 1)
- HELZ (helicase with zinc finger)
- BDP1 (BDP1 general transcription factor IIIB subunit)
- RPS3 (ribosomal protein S3)
- HDAC4 (histone deacetylase 4)
- PPFIA1 (PPFI scaffold protein A1)
- UBR4 (ubiquitin protein ligase E3 component n-recognin 4)
- DDX5 (DEAD-box helicase 5)
- RERE (arginine-glutamic acid dipeptide repeats)
- ABL2 (ABL proto-oncogene 2, non-receptor tyrosine kinase)
- SNRNP200 (small nuclear ribonucleoprotein U5 subunit 200)
- JUN (Jun proto-oncogene, AP-1 transcription factor subunit)
- HDLBP (high density lipoprotein binding protein)
- IQGAP1 (IQ motif containing GTPase activating protein 1)

Decreased expression (100):
TMSB10, VIM, POTEF, ITPR2, PTMA, TPI1, KTN1, PHLDB2, VCL, OSMR, RYR3, HLA-B, CCT4, TUBA1B, CENPF, TPM4, SEMA3C, HMGA2, PRH1, EIF2AK2, EGR1, TAPBP, CALM2, ATP5F1B, ATRX,
HSP90AA1, CBX3, LDHA, RPS21, YWHAB, FMN1, NUCKS1, RPS24, PKM, RPL9, KLHL5, MTHFD1L, RPL32, VDAC1, FTL, BSG, IFI6, RPL11, SETD5, ITSN1, CDK17, RPS6, PFN1, USP34, CALD1,
ACTR3, GNAS, RPL31, RPS19, RPLP1, RNF145, HNRNPH1, PNPT1, BMP5, ATP2B1, MARCKS, PDLIM5, ACTR2, ASPM, PA2G4, TUBA1C, TPX2, TFPI, TOP2A, ZBTB20, ATP5F1E, HNRNPU, CCDC91, RSRC1, S100A10,
CCT6A, HMGA1, ANP32E, FNDC3B, CACNA2D1, PNN, TPM2, ADRM1, KIF18B, RBM25, ARMH4, CCT8, LOC102724023, RPS5, COL5A2, SRSF11, CHCHD2, ZNF644, HNRNPA3, NLGN1, TANC2, ARPC1B, MT2A, SDK1, EML4

Gene list: Furosemide_NCI-H23
Furosemide perturbation in NCI-H23 cell line (Tahoe Therapeutics)
